bruceantin
Homo sapiens, Harmonizome dataset LINCS L1000 CMAP Chemical Perturbation Consensus Signatures

Set type: small molecule perturbation
Association: gene-small molecule associations by differential expression of gene following small molecule perturbation
Measurement: gene expression by L1000 assay

Increased expression (8):
- EGR1 (early growth response 1)
- RELB (RELB proto-oncogene, NF-kB subunit)
- H2BC11 (H2B clustered histone 11)
- TIPARP (TCDD inducible poly(ADP-ribose) polymerase)
- CLK4 (CDC like kinase 4)
- DDB2 (damage specific DNA binding protein 2)
- RBKS (ribokinase)
- ATF6 (activating transcription factor 6)

Decreased expression (1):
HSPD1
